Set: LY-2584702 (tosylate salt)_A-427
Species: Homo sapiens
Database: Harmonizome dataset Tahoe Therapeutics Tahoe 100M Perturbation Atlas
Description: LY-2584702 (tosylate salt) perturbation in A-427 cell line (Tahoe Therapeutics)
Set type: drug perturbation
Association: gene-drug perturbation associations by differential expression of gene following drug perturbation
Measurement: gene expression by RNA-seq

Increased expression (100):
HSP90AA1 GAPDH AREG HSP90AB1 VIM ITGB1 PABPC1 YAP1 MMP12 SEMA3C SEMA3A JMJD1C HMGA2 ANKRD12 RAB7A PDE4D PHLDA1 HSPD1 VMP1 LDHA KTN1 PCBP2 ANXA1 MED13L FXR1
HNRNPA1 TPI1 DST USP34 HERC4 EIF4G1 LRPPRC UAP1 UBC NFAT5 EEF2 BRD2 RTN4 HSPA9 POTEF PHC3 HUWE1 CCNL1 EHBP1 EIF4G2 LRRTM4 IPO7 ZSWIM6 TFPI ZFAND3
TPM3 MAP1LC3B PCM1 TENM3 P4HA1 HIVEP2 TBK1 ASPH ACTR2 TXNRD1 REV3L XPOT UHMK1 PFN1 LDHB KRR1 P4HB CLTC HDAC9 RAB10 DIP2B ANKRD17 RPL3 SRRM2 ASH1L
INTS6 SPATS2 EEF1A1 AKAP9 KDM5A EPHA6 PRRC2C GSK3B EEF1G MCL1 HMGA1 SERPINB2 AFF4 ERC1 CPOX SETD5 USP9X PSMD2 CSNK1A1 DCBLD2 ARIH1 MGAT4C S100A6 EPHA5 ADIPOR2

Decreased expression (100):
- TMSB10 (thymosin beta 10)
- PTMA (prothymosin alpha)
- MYL12B (myosin light chain 12B)
- RPS24 (ribosomal protein S24)
- TPT1 (tumor protein, translationally-controlled 1)
- RPL38 (ribosomal protein L38)
- HSPA5 (heat shock protein family A (Hsp70) member 5)
- NLGN1 (neuroligin 1)
- RPLP1 (ribosomal protein lateral stalk subunit P1)
- CUBN (cubilin)
- ARL6IP1 (ARL6 interacting reticulophagy regulator 1)
- RPS29 (ribosomal protein S29)
- CLDN1 (claudin 1)
- AHNAK (AHNAK nucleoprotein)
- MDM2 (MDM2 proto-oncogene)
- RPL31 (ribosomal protein L31)
- RPS19 (ribosomal protein S19)
- RPL35A (ribosomal protein L35a)
- SCD (stearoyl-CoA desaturase)
- TM4SF1 (transmembrane 4 L six family member 1)
- RPS27A (ribosomal protein S27a)
- RPL36 (ribosomal protein L36)
- RPL26 (ribosomal protein L26)
- ALDH1A1 (aldehyde dehydrogenase 1 family member A1)
- RPS21 (ribosomal protein S21)
- ZBTB20 (zinc finger and BTB domain containing 20)
- CELF2 (CUGBP Elav-like family member 2)
- CALM2 (calmodulin 2)
- RPL34 (ribosomal protein L34)
- LMO7 (LIM domain 7)
- RPLP2 (ribosomal protein lateral stalk subunit P2)
- RPL37 (ribosomal protein L37)
- RPS23 (ribosomal protein S23)
- SPIDR (scaffold protein involved in DNA repair)
- RERE (arginine-glutamic acid dipeptide repeats)
- RAD21 (RAD21 cohesin complex component)
- RPS3 (ribosomal protein S3)
- KLF6 (KLF transcription factor 6)
- MYL12A (myosin light chain 12A)
- PJA2 (praja ring finger ubiquitin ligase 2)
- CNRIP1 (cannabinoid receptor interacting protein 1)
- TUBB4B (tubulin beta 4B class IVb)
- FOXK2 (forkhead box K2)
- HMGB2 (high mobility group box 2)
- BRCA1 (BRCA1 DNA repair associated)
- CSGALNACT1 (chondroitin sulfate N-acetylgalactosaminyltransferase 1)
- FUS (FUS DNA/RNA binding protein)
- SF3B2 (splicing factor 3b subunit 2)
- SLC25A36 (solute carrier family 25 member 36)
- RPL6 (ribosomal protein L6)
- IFIH1 (interferon induced with helicase C domain 1)
- RPL9 (ribosomal protein L9)
- RSL1D1 (ribosomal L1 domain containing 1)
- RPS16 (ribosomal protein S16)
- RPL36A (ribosomal protein L36a)
- GNL3 (G protein nucleolar 3)
- BIRC2 (baculoviral IAP repeat containing 2)
- MKI67 (marker of proliferation Ki-67)
- DDX17 (DEAD-box helicase 17)
- TRMT112 (tRNA methyltransferase activator subunit 11-2)
- RPS25 (ribosomal protein S25)
- UQCRH (ubiquinol-cytochrome c reductase hinge protein)
- PPP2R2A (protein phosphatase 2 regulatory subunit Balpha)
- EZR (ezrin)
- COX4I1 (cytochrome c oxidase subunit 4I1)
- ASNS (asparagine synthetase (glutamine-hydrolyzing))
- UQCRB (ubiquinol-cytochrome c reductase binding protein)
- AGPAT3 (1-acylglycerol-3-phosphate O-acyltransferase 3)
- CENPE (centromere protein E)
- KDM3A (lysine demethylase 3A)
- NDC80 (NDC80 kinetochore complex component)
- RPL37A (ribosomal protein L37a)
- NPR2 (natriuretic peptide receptor 2)
- PARK7 (Parkinsonism associated deglycase)
- PRR11 (proline rich 11)
- XPO7 (exportin 7)
- SYT1 (synaptotagmin 1)
- HNRNPH1 (heterogeneous nuclear ribonucleoprotein H1)
- NSD2 (nuclear receptor binding SET domain protein 2)
- SRP72 (signal recognition particle 72)
- ERBB4 (erb-b2 receptor tyrosine kinase 4)
- HDLBP (high density lipoprotein binding protein)
- HNRNPAB (heterogeneous nuclear ribonucleoprotein A/B)
- JPT2 (Jupiter microtubule associated homolog 2)
- EIF5B (eukaryotic translation initiation factor 5B)
- TEAD4 (TEA domain transcription factor 4)
- TIMMDC1 (translocase of inner mitochondrial membrane domain containing 1)
- HNRNPA2B1 (heterogeneous nuclear ribonucleoprotein A2/B1)
- BLTP2 (bridge-like lipid transfer protein family member 2)
- BTN3A3 (butyrophilin subfamily 3 member A3)
- MATR3 (matrin 3)
- FGFR2 (fibroblast growth factor receptor 2)
- PNISR (PNN interacting serine and arginine rich protein)
- PRXL2A (peroxiredoxin like 2A)
- PIK3CB (phosphatidylinositol-4,5-bisphosphate 3-kinase catalytic subunit beta)
- R3HDM1 (R3H domain containing 1)
- ZNF33A (zinc finger protein 33A)
- ABI2 (abl interactor 2)
- RASAL2 (RAS protein activator like 2)
- S100A9 (S100 calcium binding protein A9)
